# CPC009 VCAP 24H-BRD-A11095214-10.0

Organism: Homo sapiens
Source: Enrichr library LINCS L1000 Chem Pert
Set type: genes differentially expressed after treatment with a drug or compound
Resource: https://clue.io/

Up-regulated or higher (28):
- ADCK2 (aarF domain containing kinase 2)
- AKIRIN2-AS1
- ATP8B2 (ATPase phospholipid transporting 8B2)
- CCDC144A (coiled-coil domain containing 144A)
- CCKBR (cholecystokinin B receptor)
- CDKN2D (cyclin dependent kinase inhibitor 2D)
- COIL (coilin)
- CPNE6 (copine 6)
- DHRS12 (dehydrogenase/reductase 12)
- ECPAS (Ecm29 proteasome adaptor and scaffold)
- EPHX2 (epoxide hydrolase 2)
- GPRASP3 (G protein-coupled receptor associated sorting protein family member 3)
- HRH3 (histamine receptor H3)
- IGHM (immunoglobulin heavy constant mu)
- KAT7 (lysine acetyltransferase 7)
- KAZN (kazrin, periplakin interacting protein)
- KCNJ5 (potassium inwardly rectifying channel subfamily J member 5)
- KHDRBS3 (KH RNA binding domain containing, signal transduction associated 3)
- KHSRP (KH-type splicing regulatory protein)
- KIAA0319L (KIAA0319 like)
- KIF3B (kinesin family member 3B)
- MVB12B (multivesicular body subunit 12B)
- NRG1 (neuregulin 1)
- OXCT1 (3-oxoacid CoA-transferase 1)
- PAGR1 (PAXIP1 associated glutamate rich protein 1)
- PLS1 (plastin 1)
- PPP2R5D (protein phosphatase 2 regulatory subunit B'delta)
- PRY (PTPN13 like Y-linked)

Down-regulated or lower (25):
- ADRB2 (adrenoceptor beta 2)
- ANO10 (anoctamin 10)
- APBA1 (amyloid beta precursor protein binding family A member 1)
- ATP5F1D (ATP synthase F1 subunit delta)
- BCLAF1 (BCL2 associated transcription factor 1)
- CALU (calumenin)
- CASP2 (caspase 2)
- CCHCR1 (coiled-coil alpha-helical rod protein 1)
- CCL5 (C-C motif chemokine ligand 5)
- CSTF1 (cleavage stimulation factor subunit 1)
- DCTN3 (dynactin subunit 3)
- DOC2B (double C2 domain beta)
- DOCK6 (dedicator of cytokinesis 6)
- DUSP4 (dual specificity phosphatase 4)
- EHMT1 (euchromatic histone lysine methyltransferase 1)
- EPS8L2 (EPS8 signaling adaptor L2)
- HMGCR (3-hydroxy-3-methylglutaryl-CoA reductase)
- HS3ST1 (heparan sulfate-glucosamine 3-sulfotransferase 1)
- HS6ST1 (heparan sulfate 6-O-sulfotransferase 1)
- HTR5A (5-hydroxytryptamine receptor 5A)
- NIPSNAP1 (nipsnap homolog 1)
- SEC22B (SEC22 homolog B, vesicle trafficking protein)
- SESN1 (sestrin 1)
- SGCB (sarcoglycan beta)
- TPD52L2 (TPD52 like 2)
